# BE-64-ZN31_1uM

Organism: Homo sapiens
Source: Harmonizome dataset NIBR DRUG-seq U2OS MoA Box Gene Expression Profiles
Set type: drug perturbation
Association: gene-drug perturbation associations by differential expression of gene following drug perturbation
Measurement: gene expression by RNA-seq

Dose=1uM, Enzalutamide, Androgen Receptor Antagonists targeting AR (Novartis, 15951529)

Increased expression (1):
- CCNI (cyclin I)

Link: https://pubchem.ncbi.nlm.nih.gov/compound/15951529
